Organism: Homo sapiens
Source: Harmonizome dataset Tahoe Therapeutics Tahoe 100M Perturbation Atlas
Set type: drug perturbation
Association: gene-drug perturbation associations by differential expression of gene following drug perturbation
Measurement: gene expression by RNA-seq

Increased expression (100):
MUC6, MUC5AC, FTH1, POTEF, AREG, PHLDA1, MYO1E, EEF2, RNF145, VEGFA, CD55, PDLIM5, NFAT5, PCBP2, VMP1, RPL3, RCOR1, MBNL1, ITPRID2, LMO7, CALB1, ARIH1, ABHD2, ASPH, MUC5B,
LOC102724023, ZFP36L1, SRSF11, B4GALNT3, SLK, ENO2, UBA6, PSME4, GAREM1, TBC1D8, EGR1, PICALM, MACF1, PTBP3, DIAPH1, RBPJ, WAC, SETD5, MYH14, ACADVL, AP1G1, PNN, CNOT1, SRRM1, RPL21,
RNPS1, CCNL1, NUP58, CEACAM5, FAT1, BRD2, SLC38A2, ZNF451, BCLAF1, CLDN4, DNAJC15, LAMA4, PITPNC1, TFF1, PPDPF, PPP3CA, SVIL, PFN1, HUWE1, PKP2, AP1AR, SNX9, ZCCHC7, GLS2, TMF1,
PAPOLA, SRP54, YTHDC1, LRP6, FXR1, POLR2B, PLS1, CCNC, EEF1G, CYSTM1, PIAS1, YBX1, CTNNB1, PSAT1, LIN7C, SOX9, NOSTRIN, PGM3, SEC23A, LURAP1L, HERPUD1, PIP5K1B, TMBIM6, TPM3, LIPH

Decreased expression (100):
HSPA5 HSP90B1 PTMA GAPDH AHNAK GPRC5A TPT1 NDRG1 H1-0 CEMIP TNFRSF10B SLC12A2 ATP1B1 NPSR1 MDM2 ONECUT3 PRELID2 RNF43 KLF5 AGAP1 SCD EZR RPS24 HSPD1 ANXA2
RRBP1 AGR2 TMSB10 CD44 CANX ACTN4 PDIA4 RPLP1 HSD17B12 OGA RPL34 YWHAZ NFIA ATXN1 HNRNPA2B1 LOC112694756 DDX5 FHIT PGK1 FAM13A CALR RPL26 GPHN S100A10 BTBD9
NEBL PCDHB16 CADPS RPS8 SERINC5 KDM3A RPS6 ITGB1 ARFGEF2 GNAQ ARHGAP32 TFRC BCKDHB FOXP1 RPL23 ITPR2 RPS19 SERPINB5 ARL6IP1 NAP1L1 HSP90AA1 SMYD3 TRIO SPTBN1 RPL38
CD46 BTG1 HDLBP PRSS3 NALF1 PATJ PARP4 TMSB4X ARF1 GBE1 DSG2 ZNF292 RPL30 ADD3 NFE2L2 ANK3 IRF2BP2 DEK ALCAM HMGB1 INSIG1 NAMPT SBF2 RPL9 YWHAE

Gene set: Voriconazole_LS 180
Voriconazole perturbation in LS 180 cell line (Tahoe Therapeutics)
